Organism: Homo sapiens
Source: Enrichr library RNAseq Automatic GEO Signatures Human
Set type: genes differentially expressed between conditions of a GEO RNA-seq study

Up-regulated or higher (250):
BLOC1S3, CTA-963H5.5, AC007192.4, HTR1D, MCTS2, FMNL1, SMIM11B, SYN3, SH2B2, EIF4BP7, RP3-415N12.1, FBXW4P1, STAC2, PPP1R36, BABAM1, RPL21P119, PCDHA11, ZFTA, LGALS14, CLEC4A, IFITM10, C13orf42, DOCK10, C11orf68, PCDHA1,
IL2RA, RP11-33O4.2, ZNF416, ARHGAP25, CYP2C9, HOXB13, CYP51A1, RP11-615I2.3, AC084219.2, AC002398.9, CFAP300, AC013474.4, GNPTG, NCK2, ARHGAP19-SLIT1, RP11-173M1.5, CCDC126, CBY3, MMP7, CD82, AC073069.2, FKBP1B, MICA, MSTO2P, IRF3,
RP11-668G10.2, AKAP10, PRR23C, CTD-2248H3.1, MVD, CTD-3138B18.4, KLF2P4, GYPE, ZNF263, PSMA2P1, GCNT2P1, TMEM204, POFUT3, GNB1L, RP11-592N21.1, STX2, SLC30A10, KCNJ10, ALG1, IDI1, NFKBID, CMTM8, SRMP2, KCNQ4, FKBP9,
ANGPTL1, VRTN, ZNRF2P2, ABO, HSCB, HMGB1P5, NCKAP5, PLEKHG6, AC019097.7, SRP72P2, PIERCE1, RP11-30L15.4, FAM185BP, PGBD4P3, RP11-484D2.3, CTD-2132N18.3, THAP11, ZNF341, NMNAT2, COL24A1, KLF13, WFDC12, PYCR2, EGLN1P1, TMEM41B,
ST18, ACAT2, ACP4, LA16C-431H6.6, WASH3P, PRRT1, MMP25, GDF1, ITGB4, MARK3P1, HSPA8P4, AC009133.22, DOCK8-AS1, CRTC2, FAM90A2P, RP11-326C3.16, CENPS-CORT, ISCA1P1, FDPS, ABC14-864958H18.2, LRRC73, RP4-591B8.2, MTND1P6, SAPCD1, CISD3,
ADCY3, GBP1P1, GARIN1A, RP11-77K12.5, RP11-723O4.6, GLUD2, NDUFA3P1, MTCL3, ADH6, TIMM29, RGS14, SERTAD4BP, IKBKG, ZNF165, SETD4, HMGCS1, PCYT2, AC004754.3, RP11-2C24.9, PCCB, BHMT2, RFTN1P1, TPRXL, CLEC4D, TPTE2P1,
ZBTB48, KBTBD4, NAGPA, RP11-778D9.4, CHRD, RP11-435I10.4, ZNF630, EPX, TST, MTND6P5, RUSC1, MBOAT7, AC068134.10, ITGB6, ABHD14A-ACY1, NANOGP1, CTA-246H3.11, TLR7, SURF2, RP11-96L14.7, LL0XNC01-116E7.1, RPL5P11, MSMO1, MRPL58, SPATA6,
ZNF658B, FDFT1, TBC1D30, SPACA3, RPS2P44, KLF17, TSSK1B, GBA1LP, SPDEF, NDUFB4P6, DNAH10, HRH4, SLC22A2, AP002884.2, CYP27B1, RP1-95L4.4, RP11-216N14.5, RP11-345J4.3, CARMIL2, RP11-463D19.2, BACC1, H3P16, HIPK4, RP11-350E12.5, ZBTB5,
TBC1D3I, TIMM9P2, RP11-73M18.2, SULT2B1, SEMA6B, METTL21AP1, CTD-2192J16.20, CELF6, NRG3, MAP3K15, SSH3, CTC-487M23.8, NPHS1, DCST1, TP53RK, SNAI1, OTULINL, ZNF805, RP11-571F15.3, HMGB3P22, TBX4, SYCE1, TWIST1, HSPB9, DDX23,
DUSP8P5, AC007000.10, CEP76, CD300E, AK8, RPL3P6, SNTG1, SCD, SYS1-DBNDD2, RP4-614O4.11, SAMD3, ISY1-RAB43, RPL7P57, FFAR4, DOC2A, HTR5BP, ADAMTS7P4, ENDOU, INSIG1, RPL21P122, HARBI1, RP11-108O10.8, OTOGL, RCBTB2, RHCE

Down-regulated or lower (250):
A1CF, ABCC2, AC004813.1, AC005086.2, AC006486.9, AC007318.5, AC008132.13, AC009022.1, AC011330.5, AC016582.2, AC026348.1, AC073333.1, AC090154.1, AC096921.2, ACBD7, ADGRE4P, AGBL3, ALG1L2, AMZ1, ANKRD62, ANXA13, AP000662.9, AP002962.1, APOL4, ARHGAP42P4,
ARMC3, ARPC3P1, ATP5MGL, BLM, BNIP3P37, BRDT, BTBD8, BTNL9, C12orf60, C15orf62, C18ORF21, C3orf62, CARF, CATSPERB, CCNB3P1, CDH18, CEMP1, CGA, CH17-264B6.4, CICP3, CMC4, CTC-398G3.1, CTD-2124B8.2, CTD-2554C21.1, CTD-2583A14.11,
CYP3A7, DBR1, DCC, DDX50P1, DNAH3, DPH5, EDDM3A, EEF1A1P4, EFHB, ELOCP33, ENPP3, ENPP7P4, EP400P1, FCRL3, GABRA1, GAL3ST1, GBP6, GBX1, GEMIN8P4, GIMAP5, GP2, GPAA1P2, GSG1L, GSTT4, GTF2IP11,
GTF2IP7, H2AC18, H2BC20P, HMGB1P41, HNRNPA1P10, HSD17B3, HSPE1-MOB4, HSPE1P8, HUS1B, HVCN1, HYDIN, IL2RB, INVS, IRF5, ISY1, ITGAL, ITGAX, KB-1907C4.2, KCNA6, KCNH6, KIAA1586, KIAA2012, KIF19, KLK10, KLK11,
KLRK1, LAX1, LCN15, LGI1, LL0XNC01-116E7.4, LLNLF-187D8.1, LPO, LRRC25, LRRC56, LYG1, LYG2, MCM8, MCOLN2, MED28P1, MFAP1P1, MKRN2OS, MTBP, MTCO2P11, MTCYBP14, MTND5P15, MYCBPAP, NANOGNB, NAT16, NDUFAF4, NLRC5,
NXT2, OCLM, OR6L2P, OR7E126P, OR7E94P, PABPC1P1, PABPC1P11, PAM16, PCLAF, PDE5A, PDF, PHB1P9, PHKA1P1, PIF1, PLGLB2, PLPP2, PMP2, PMS2P3, PMS2P7, POM121L7P, PRG4, PRH2, PTPRVP, RAB39B, RAB43,
RASL10A, RHEBP2, RHOQP1, RNF223, RP1-27O5.3, RP1-76C18.1, RP11-102M11.1, RP11-119H12.3, RP11-141C7.2, RP11-151F5.2, RP11-157G21.2, RP11-169L17.3, RP11-177C12.1, RP11-210N13.1, RP11-24B13.2, RP11-290L1.4, RP11-29H23.5, RP11-317B17.4, RP11-317F20.2, RP11-320P11.1, RP11-342F17.1, RP11-373N22.4, RP11-390G14.1, RP11-424C20.2, RP11-445J14.1,
RP11-467H10.1, RP11-474L11.5, RP11-526D8.11, RP11-548H18.2, RP11-565P22.6, RP11-574F21.3, RP11-603J24.7, RP11-616K22.1, RP11-677N16.1, RP11-680E19.1, RP11-694I15.7, RP11-737O24.3, RP11-75L1.2, RP11-777F6.3, RP11-834C11.7, RP11-93O17.2, RP3-509L4.3, RP4-620E11.4, RP5-916O11.3, RP5-961K14.2, RPL29P11, RPL29P14, RPL4P6, RPL7AP60, RPL7P49,
RPSAP36, RSPH10B2, RTBDN, SAXO4, SCTR, SERPIND1, SHANK2, SHISAL2A, SIAH3, SIRT4, SLC11A1, SLC13A5, SLC15A1, SLC2A3P1, SLC35G5, SMIM11, SRARP, ST8SIA1, STIMATE-MUSTN1, SYT14, SYT16, SYT17, TGM5, TIMM9, TINCR,
TMEM106A, TMEM217, TMEM265, TMPRSS11B, TRMT13, TSHR, TTC23L, TZMP1, UBE2FP2, UBE3D, UNGP1, WBP2NL, WHAMMP2, XAF1, XYLB, ZACN, ZFAND4, ZFP91-CNTF, ZG16, ZGLP1, ZNF101P2, ZNF333, ZNF774, ZNF814, ZRSR2P1

Gene list: Statin-Induced Core Signature Ipsc-Cms GSE113546 2
Study: GSE113546
